Gene set: CAMK2D knockdown 96h A549
Species: Homo sapiens
Database: Enrichr library L1000 Kinase and GPCR Perturbations
Set type: genes differentially expressed after knockdown, knockout, mutation or overexpression of the named gene
Resource: https://clue.io/

Up-regulated or higher (300):
ABCC10 ACKR4 ACSL6 ADAM3A ADAMTS20 ADARB1 AKAP5 AKAP9 ALDOA ALK AMZ2 ANKRD55 ANP32CP AOAH AP3B2 APOBR APOL3 AR ARHGEF15 ASB8 ASGR1 ATG10 ATP11B ATXN3L AVPR1A
AVPR1B B3GALT2 BCKDK BPI BPNT1 BRSK2 BTF3P11 BTRC C5 C5AR2 C8G CABP5 CACNB2 CADPS CASD1 CASP10 CATR1 CFHR2 CHAT CHRM4 CHRNA10 CHRNA4 CLOCK CNOT4 CNTN2
CNTNAP3B COPG2IT1 CPB2 CRACDL CRTAC1 CSNK2A2 CTAG2 CUL7 DENND6B DGCR8 DIAPH3 DIO1 DIPK2B DKFZP434C153 DNAJA2 DNAJB14 DNAJC28 DNASE2B ECI1 EEA1 ELAVL4 EMP2 EXOSC1 EXT1 FAIM2
FAM13C FAM186A FANCE FBXW10B FCAR FLT4 FRMPD4 FRY FSHR GADD45A GALNT8 GLI2 GLRA3 GNAO1 GNG3 GNRHR GPC5 GPR50 GPR85 GPSM3 GRAP2 GRIK1 GRM2 GSN-AS1 GTF2A1
GTPBP10 GUCA2B H4C13 HCG4B HCN4 HCRTR1 HECW1 HERC2 HSPA9 HSPB1 IFNA14 IFNA5 IFNAR2 IKBKB IL27RA IMPG2 INSL5 INVS IQSEC2 IRF6 ITFG2 ITGB1 JPH3 KATNIP KCNH6
KIAA0319 KIAA0408 KIAA0930 KIF25-AS1 KLF11 KLF9 KPNA2 KRT12 LAP3 LILRP2 LINC00328 LINC00574 LINC01558 LOC100130741 LOC100170939 LOC100507164 LOC441204 LPAR2 LPAR4 LRIT1 LRRC31 MAFF MAGEB1 MAGEC1 MAGIX
MAP4K3 MAP9 MARCHF2 MBTPS1 MC3R MED25 MGAT3 MGAT4C MGC4859 MINDY2 MMP8 MOGAT2 MRPS27 MSH4 MT3 MTMR8 MUSK MYCNOS MYH4 MYO5A NARF NDUFA9 NFE2L2 NFKBIE NOL4
NPBWR2 NR2E3 NR5A1 OCM2 OR7E87P OSBPL1A P2RY6 PADI4 PAFAH2 PALB2 PAX3 PCSK1N PDC PDE6G PER1 PEX6 PF4V1 PHAF1 PIAS1 PIGR PKD1L1-AS1 PKD2L2 PLA2G10 PLA2R1 PLCB2
PLEKHA1 PMS2P4 PNPLA4 POU6F2 PPARA PPY PRAMEF12 PRDM9 PRPF40A PRPH2 PSMA5 PTH PTH2R PTPRB PURG RAB9BP1 RARRES1 RARS2 RFPL1 RFPL1S RFX1 RGR RHCE RHD RNF130
RNF17 RPA2 RPS6 RRN3 RXFP3 SDHD SERGEF SIDT1 SLC20A2 SLC25A21 SLC2A11 SLC35F5 SLC48A1 SLC5A7 SLC68A1 SMC1A SMG7-AS1 SNAPC4 SPOCK3 SRF SRPK2 SSH3 ST8SIA3 STEEP1 STOML2
TAB1 TAF1B TAS2R9 TBC1D30 TBR1 TBX10 TCF25 TCP10L TEX13B TF TH THAP9 THPO TIGD6 TMT1A TNFSF18 TNP2 TOPORS TRIM29 TRIM3 TRMT9B TRPC5 TUB UBR2 USH2A
UTP14A VANGL1 VN1R1 WBP2 WRNIP1 ZBED4 ZBTB22 ZFP69B ZIC4 ZMAT4 ZNF136 ZNF16 ZNF204P ZNF214 ZNF280B ZNF334 ZNF33B ZNF355P ZNF551 ZNF571 ZNF7 ZNF701 ZNF780B ZPR1P1 ZXDB

Down-regulated or lower (300):
ABCB8, ACAD8, ACHE, ADAMTS3, ADM2, AIMP2, ALG12, ALKBH1, ALKBH4, AMOT, AMOTL2, ANKRD26, AP4S1, AP5M1, APEX1, API5, ARHGEF5, ARMH3, ASB1, ASPH, ATP1B1, ATP5F1E, ATP5MG, ATP5PF, ATP6V0A1,
ATP6V1F, AVL9, B4GALT1, BARD1, BATF3, BCKDHB, BCL2L1, BORCS6, BRF1, BRF2, C1orf50, C2orf42, CABP2, CACNB3, CALB2, CAMK1, CARD10, CCDC9, CD1C, CD24, CDC25B, CENPA, CLASP2, CLBA1, CLCNKB,
CLDN9, CMAS, CNPY4, COA3, COL4A1, COL4A4, COQ3, COTL1, CPNE7, CR1, CTSL, CUTC, DBI, DCPS, DGUOK, DIS3, DNAJC24, DOK4, DPF3, DPY19L1, DPYSL2, DPYSL4, EEF1AKMT2, EIF4G2, ELK1,
EMC8, ENOPH1, EPHA3, ERCC6L, FBXO5, FCN2, FGF17, FICD, FKTN, FLJ11710, FOXM1, GBA1LP, GDF2, GEM, GHR, GLRX3, GMEB1, GNAS, GOLM1, GPD2, GPKOW, GTF2E1, HDAC6, HDDC2, HGF,
HGFAC, HIF1AN, HIGD1A, HKDC1, HMOX1, HNF1B, HOOK2, HOXB7, HPGD, HRH1, HSBP1, HSD17B14, HSP90AA1, INCENP, INPPL1, INTS7, IPCEF1, KAT8, KCNA10, KCNAB3, KCNC2, KDM1A, KDM4D, KDM5D, KIF18A,
KIF1C, KIFC3, KLHDC4, KLHL7, KLKB1, KPTN, KRR1, KRT8, KRT81, KSR1, LCAT, LDLR, LIMK1, LINC01711, LMO1, LOC100129250, LOC440434, LOC730227, LOXL2, LRRC20, LSM1, LSM5, LTN1, MAP3K9, MAP4K2,
MAPKAPK3, MAPRE3, MARCO, MCTS1, MKI67, MLF2, MOSPD2, MRPL28, MRPS14, MRPS34, MS4A1, MTHFR, MTNR1B, MTRR, MVB12B, MYF5, MYOF, MYOG, MYOZ3, N4BP2L1, N4BP2L2-IT2, NAGLU, NAP1L4, NCOR2, NDRG4,
NDUFB6, NECAB3, NFATC1, NIN, NIT2, NOC4L, NUBP2, NUCLEOLIN, NUP188, OPA1, OPRK1, OR10C1, ORC5, ORC6, OTUD3, PAICS, PALS2, PAPSS2, PARD3, PCCA, PCLAF, PCNX2, PDCD1, PELP1, PEX3,
PGK2, PGPEP1, PI4K2A, PI4KB, PIGG, PIN1P1, PIP5K1A, PLEC, POLDIP2, POLR2L, POU2F1, PPIEL, PPP1R7, PPP6R3, PRELID3A, PRSS2, PRSS23, PRSS3, PRX, PSMB5, PSMB6, PSMD11, PTPA, R3HDM4, RAB1B,
RAB3GAP2, RAB6A, RANGAP1, RBBP9, RBM19, RBMX2, RLIG1, RMND5A, ROS1, RPL41, S100A3, SCTR, SELP, SEPTIN9, SETD1A, SLC22A1, SLC25A1, SLC39A6, SLC3A1, SMAD6, SMPDL3B, SNX17, SPDL1, SQSTM1, STAG2,
STK25, STRA6, STXBP2, SULT1C2, SYDE1, TADA2A, TAF9B, TBL2, TCF12, TCF15, TEFM, THOP1, TIAM1, TIPARP, TLR6, TM9SF3, TMEM121, TMEM134, TMEM160, TMEM41B, TMOD3, TMPO, TNFRSF10B, TNPO3, TOM1,
TRBC2, TRIM62, TRMU, TSC1, TSC22D2, TSG101, TSPAN12, TYRO3, U2AF2, UBE2H, UBE2V2, UBE4B, UBL4A, UCHL3, USH1C, UTP20, VDAC1, VPS9D1, YAP1, ZDHHC6, ZNF107, ZNF280A, ZNF324, ZNF358, ZNF385D
